Organism: Homo sapiens
Source: Enrichr library LINCS L1000 CRISPR KO Consensus Sigs
Set type: genes differentially expressed after knockdown, knockout, mutation or overexpression of the named gene
Resource: https://maayanlab.cloud/sigcom-lincs/#/Download

Up-regulated or higher (247):
ABCC4, ABLIM1, ADAM28, ADAMDEC1, ADCY2, ADD3, ADGRG2, AHCY, AKT1, ALB, ALDH1A1, AMPD3, ANKRD10, ANKRD28, ANXA1, APOH, AQP1, ARIH2, ASPH, ATP10D, ATP2A2, ATP8A1, ATP8B4, AZU1, BAD,
BAMBI, BEX1, BSG, BSPRY, BZW2, C1QA, C1QB, C4BPA, C7, CAB39, CADM1, CAPN2, CCL19, CCNB2, CCNL2, CD163, CD40, CD55, CD8A, CDC20, CDC42EP3, CDKN3, CENPE, CEP170B, CES1,
CFH, CFHR2, CHGB, CILP, CKS2, CLEC11A, CLEC2B, CLEC7A, CLGN, CLU, COL1A2, COLEC11, CP, CREB3L2, CRIP1, CRISP3, CRK, CTNNAL1, CUX1, CXCL10, CXCL9, DACT1, DEPTOR, DLGAP5, DLK1,
DMAC2L, DMD, DPYD, DPYSL3, DRAM1, DST, EFHD1, EIF4G1, ELANE, ENC1, ENTPD4, ETFB, ETS1, F13A1, F2R, F3, F5, FBN1, FGA, FGF9, FGFR3, FGG, FILIP1L, FOXN3, GAD1,
GALNT10, GALNT3, GATM, GFI1, GGH, GOLGA8A, GOLM1, GRB7, GRK5, GSTA1, GSTP1, GZMA, GZMB, HACD2, HACD3, HAL, HDHD5, HIC2, HMGB1, HMGCS2, HOPX, HOXC6, HSPA1A, IDO1, IFI44L,
IFITM1, IGFBP5, IL18, IL6R, INHBB, IPO5, IRAK3, IRS2, ISG15, KIF14, KIF20A, KLHL21, KLHL41, KRT23, KRT7, LAMA2, LAPTM4B, LHFPL6, LRRFIP1, LYST, MAFB, MAGEA3, MAN2A2, MAPK13, MERTK,
MFAP5, MKI67, MMP12, MMP7, MMP9, MPO, MRPL15, MS4A3, MS4A4A, MTA1, MUC16, MUC5B, MYB, MYBPC1, MYL2, NACC2, NDC80, NLRP2, NOD2, NPL, NUPR1, NUSAP1, OIP5, OLFM1, OLFML2B,
ORM1, P3H2, PADI2, PARP12, PBK, PCP4, PEG10, PEG3, PHACTR2, PIH1D1, PLAAT4, PLEKHM1, PLSCR1, PLXNB1, PPIF, PPP1CB, PRTN3, PTGER3, PTGIS, RAD51C, RAF1, RBM3, RBM34, RIDA, RPS17,
RPS4Y1, RRP12, RUFY2, S100A10, S100A2, SCAF4, SCAND1, SCGB2A1, SEMA3C, SERPINA1, SERPINE2, SERPING1, SGCE, SH3BP4, SLC16A1, SLC1A3, SLC2A5, SLC7A7, SPINK1, STAR, STEAP3, TAGLN, TARP, THBS4, TIMP1,
TMEM70, TNC, TNNC1, TNNT1, TNS3, TP53BP2, TPRKB, TRIB3, TSPAN5, TSPAN8, TTN, TUBA4A, UBE2G2, UBE2S, UFM1, UPF3A, USP14, VSIG4, VTN, XPO7, ZBTB18, ZNF83

Down-regulated or lower (245):
EPHB6, WLS, KRT1, NSDHL, CXCL5, TBC1D9, AKR1B1, LMNB1, FKBP10, SYBU, XBP1, HK2, UBE2I, NDUFAB1, RPIA, RCAN1, FMR1, ARHGAP29, PRKAR1A, TMEM45A, NLGN1, RNF128, LPAR6, ATP9A, TMEM243,
HMG20B, DNAJC12, GRIA2, LAMA4, SNRK, PLPP3, PKP1, IL7R, COXFA4L2, MARCKSL1, SEZ6L2, RNPS1, S100A8, DYRK3, MAST4, PTPRK, TUBA1A, CIDEA, MDM2, PGK1, TCTN2, FAM171A1, CCN2, BHLHE41, PLAT,
MDK, GSPT1, RAB21, ARMCX6, IGSF1, FAR2, PHGDH, SSBP2, NUTF2, CEMIP2, SRGN, CREBL2, UBFD1, CPB1, TM9SF3, CTNNB1, SPRY1, CH25H, CXCL14, SEC31A, ITPRID2, CALML3, PRRG1, DLD, ADIRF,
STUB1, MCAM, ZIC1, MAP4K4, METTL9, DUSP6, TCN1, AKAP12, SPRR1B, SLC16A6, CLTB, MTCL1, ERBB2, DNAJA3, MMP1, FZD1, CETN2, BCHE, HAGH, SLC39A8, SH3BGRL, CTSB, CHST2, LDOC1, ABCG1,
EMP2, FEM1C, S100A7, GATA3, MANSC1, DEGS1, PGF, SLC3A1, AVPI1, RHOB, ARMCX3, ZFP36L1, P3H4, ARMCX2, PRUNE2, CCL20, CTSK, SERPINB4, NT5E, DCLK1, IL6, CSRP1, ALOX15B, ERP29, SCN1B,
PSMD10, STAP2, GSPT2, OLFM4, FOXF1, CYTL1, PLEKHB1, ZNF148, DHRS3, APOD, MLPH, CNPY3, CASP2, BBX, ID3, ANGPTL4, GUCY1B1, FA2H, CTTN, ARL6IP1, CXCL8, KLK11, MSMB, TSPYL1, LCN2,
CDC42, CSTA, OPHN1, ENO2, NELL2, COLEC12, HLA-DQA1, S100A9, SERPINB3, MAOA, SLC16A4, LUM, ABCG2, VEGFC, RPS6KA2, PLIN2, AMDHD2, AOC1, GRAMD1C, VPS35, ADGRG6, PI3, PECR, SCD5, FAM13A,
ADGRL2, HERPUD1, GDPD5, JCHAIN, THBS1, REG1A, GPER1, APOLD1, CEACAM5, UVRAG, CST6, GPRC5A, CNIH3, TM4SF1, NVL, DIPK1A, IFI6, CCL2, SIX2, GPM6A, TMED10, LPXN, FUT8, NRP1, SRPX,
ACVR2A, PTEN, MAPK1IP1L, PRSS21, CXCL1, RETREG1, TEAD1, KRT14, PDZK1IP1, SORBS3, KCNJ16, TPD52, MT1M, SLC38A2, STEAP1, TGFBR3, HNRNPL, BRINP3, JUP, IL1B, OLFML2A, IER5, TSPAN13, CRABP2, GLYR1,
FERMT2, SELENBP1, HPCAL1, GDF15, MCOLN1, ECM1, MT1X, HCFC1R1, GPM6B, SLC1A1, FBLN1, CD74, TRIM2, RNASET2, MME, SOX9, SCUBE2, ADAMTS1, PMM2, DUOX2

Set: PHKG2
